Set: metolazone-1514
Species: Homo sapiens
Database: Harmonizome dataset CMAP Signatures of Differentially Expressed Genes for Small Molecules
Set type: small molecule perturbation
Association: gene-small molecule associations by differential expression of gene following small molecule perturbation
Measurement: gene expression by microarray

Increased expression (99):
MALL, CRMP1, ANKRD12, MYO15B, EFNB3, SLC25A21, ACSF2, CHRM3, BTBD7, ASAP1-IT1, CEP85, FOXG1, RIMS3, UTRN, SYNJ2, TH, PLK3, SUMO1, ATP6V0A1, SLC4A8, EFR3B, DLK2, USB1, PHC1, LAMC2,
ZBTB14, AKT2, CDC25A, BUB1, IL6ST, PPP5C, RNF17, ACBD4, COL6A1, RNF126P1, GRIK5, SIGLEC15, RFX2, IFNAR1, HOXC5, VDR, ATOSB, POMT2, ANXA2P3, RNF122, TUBA3C, EZR, AIF1, PPIA, MTA1,
ZNF500, HOXB3, DEF6, HTR1E, RUNDC3A, INKA2, ZNF79, ZIC3, KCTD17, LEF1, KCNIP1, CTNS, FGF3, OGFR, TXNL4A, FKBP8, SYBU, TRD, H2AC18, TAOK2, LRRFIP1, SAMD4A, STXBP5L, MED25, PTGDS,
EPHB2, MAGOH2P, VIPR1, SPRY1, ZDHHC14, ERC1, ARR3, MTERF1, RELB, HLA-DPA1, CEP152, NRSN2, NPY2R, S100A8, KIAA0319L, BMP5, BIN1, OTUB2, PCNX1, ADAMTS13, TIMELESS, EXO5, LINC03124, FBXL8

Decreased expression (98):
- ACTG2 (actin gamma 2, smooth muscle)
- AEN (apoptosis enhancing nuclease)
- ALDOC (aldolase, fructose-bisphosphate C)
- ALPK1 (alpha kinase 1)
- ANKRD2 (ankyrin repeat domain 2)
- ARRB1 (arrestin beta 1)
- C8ORF60
- CAPRIN2 (caprin family member 2)
- CBX7 (chromobox 7)
- CCDC121 (coiled-coil domain containing 121)
- CCDC85C (coiled-coil domain containing 85C)
- CCT6B (chaperonin containing TCP1 subunit 6B)
- CDC42EP1 (CDC42 effector protein 1)
- CDR2L (cerebellar degeneration related protein 2 like)
- CFD (complement factor D)
- CIDEC (cell death inducing DFFA like effector c)
- CLSPN (claspin)
- CLSTN2 (calsyntenin 2)
- CORO7 (coronin 7)
- CORT (cortistatin)
- CRYBG3 (crystallin beta-gamma domain containing 3)
- CST6 (cystatin E/M)
- CYP26A1 (cytochrome P450 family 26 subfamily A member 1)
- DGAT1 (diacylglycerol O-acyltransferase 1)
- DNAJA4 (DnaJ heat shock protein family (Hsp40) member A4)
- DSCAM (DS cell adhesion molecule)
- FBXL6 (F-box and leucine rich repeat protein 6)
- FBXW7 (F-box and WD repeat domain containing 7)
- GAMT (guanidinoacetate N-methyltransferase)
- GRB7 (growth factor receptor bound protein 7)
- GRPR (gastrin releasing peptide receptor)
- H2AC13 (H2A clustered histone 13)
- H2BC11 (H2B clustered histone 11)
- HEY2 (hes related family bHLH transcription factor with YRPW motif 2)
- IPO8 (importin 8)
- IRF2BP1 (interferon regulatory factor 2 binding protein 1)
- ITGA10 (integrin subunit alpha 10)
- KIFC1 (kinesin family member C1)
- KLHL26 (kelch like family member 26)
- KRT13 (keratin 13)
- LGALS4 (galectin 4)
- LIME1 (Lck interacting transmembrane adaptor 1)
- LOC257152
- LOC390998
- LRP2 (LDL receptor related protein 2)
- LYPLA2P1 (LYPLA2 pseudogene 1)
- MAPKBP1 (mitogen-activated protein kinase binding protein 1)
- MAST3 (microtubule associated serine/threonine kinase 3)
- MBOAT2 (membrane bound glycerophospholipid O-acyltransferase 2)
- MCOLN3 (mucolipin TRP cation channel 3)
- MKS1 (MKS transition zone complex subunit 1)
- MMP2 (matrix metallopeptidase 2)
- MSI1 (musashi RNA binding protein 1)
- MTRF1 (mitochondrial translation release factor 1)
- MUC3A (mucin 3A, cell surface associated)
- NAB2 (NGFI-A binding protein 2)
- NPFFR1 (neuropeptide FF receptor 1)
- NPIPB15 (nuclear pore complex interacting protein family member B15)
- NT5DC3 (5'-nucleotidase domain containing 3)
- ODAD2 (outer dynein arm docking complex subunit 2)
- PDPR (pyruvate dehydrogenase phosphatase regulatory subunit)
- PLEKHO2 (pleckstrin homology domain containing O2)
- POM121 (POM121 transmembrane nucleoporin)
- PYCR3 (pyrroline-5-carboxylate reductase 3)
- RAB30 (RAB30, member RAS oncogene family)
- RANBP17 (RAN binding protein 17)
- RGS19 (regulator of G protein signaling 19)
- RIN2 (Ras and Rab interactor 2)
- RPAP2 (RNA polymerase II associated protein 2)
- RSPH14 (radial spoke head 14 homolog)
- RUFY2 (RUN and FYVE domain containing 2)
- S100A4 (S100 calcium binding protein A4)
- SAYSD1 (SAYSVFN motif domain containing 1)
- SDC3 (syndecan 3)
- SERPINA5 (serpin family A member 5)
- SLC16A6 (solute carrier family 16 member 6)
- SLC38A12 (solute carrier family 38 member 12)
- SMA4
- SULT4A1 (sulfotransferase family 4A member 1)
- TADA2A (transcriptional adaptor 2A)
- TAF13 (TATA-box binding protein associated factor 13)
- TCTN2 (tectonic family member 2)
- THBS3 (thrombospondin 3)
- THNSL2 (threonine synthase like 2)
- TLR5 (toll like receptor 5)
- TMCC2 (transmembrane and coiled-coil domain family 2)
- TMEM184C (transmembrane protein 184C)
- TRAF6 (TNF receptor associated factor 6)
- TRIM25 (tripartite motif containing 25)
- TRMU (tRNA mitochondrial 2-thiouridylase)
- TSPAN5 (tetraspanin 5)
- UBQLN4 (ubiquilin 4)
- UNC93B1 (unc-93B1 regulator of TLR signaling)
- VASH1 (vasohibin 1)
- WDR25 (WD repeat domain 25)
- YIF1B (Yip1 interacting factor homolog B, membrane trafficking protein)
- ZNF276 (zinc finger protein 276)
- ZNF492 (zinc finger protein 492)
